Organism: Homo sapiens
Source: Enrichr library L1000 Kinase and GPCR Perturbations
Set type: genes differentially expressed after knockdown, knockout, mutation or overexpression of the named gene
Resource: https://clue.io/

Up-regulated or higher (300):
EFL1, DELE1, DNAH3, SLC6A2, CYLC1, ADRB2, OR1F2P, FEV, MYH15, SUGCT, INTS3, SYT12, HYDIN, ANKRD26, KRT37, ST7, GAS8-AS1, LZTS1, TLX2, CPLANE2, KIF3C, ACKR2, VENTXP1, MTNR1B, ZFR2,
FLJ13224, KRT38, RGS6, PEG10, TAPT1, ZNF3, RPL7A, GAPDH, TAS2R8, PRPH2, PLEKHG3, LOC79999, LOC100131510, IQCE, MTNR1A, AIRE, A2M, OGT, SGSM2, DENND6B, BTRC, SLC45A2, ACKR5, PRPS1L1, ZNF154,
AVP, LARGE1, SPRYD7, SNX29, LOC730227, VPS50, MED14, FOXE3, ADCY10, KIF25, EPHA5, DLGAP1, PEX1, MED12, OR52A1, PHOX2A, H2AC15, PTPRN, NFYA, ATG4B, SLC30A4, MKRN3, CDKL2, CNOT4, PHOX2B,
ARHGAP10, RARB, PRRG3, DDX43, OSBPL7, PRRC2B, PLXNA3, GDAP2, IFNA10, SP3P, LOC100507164, IVD, CEP164, PTGDR2, KDM4A, MTMR8, GNAT1, TRBV10-2, SMG6, OTOF, TNR, TBL1Y, TMEM63A, BTN2A3P, HMG20A,
ZFP64, ADAM5, IFNA21, IGHG1, DLX6, FGF21, ADAM22, MC2R, NPTX2, LENEP, TEX41, ODAD2, ANGEL1, CSF2, ANP32CP, IHH, FSTL4, PSMC5, SCIN, OR2H1, P2RX6, ZNF79, CCDC30, TMEM143, LOC145678,
IL3, RBPJL, LOC100130331, RBM5, SPAM1, LINC00574, RNF40, SCAND2P, CNGB1, SLC9A5, RARS2, LOC441601, CDK5R1, SPATA6L, KLHL20, EVI5, CSNK1E, BRS3, PACS1, ZNF215, NISCH, NPR2, CCR4, RPS10, SPTBN5,
RNF8, DAB1, ZNF343, RLBP1, GPR75, MIER2, KCNQ2, FETUB, KIF17, KIF2A, IFNA16, SYNGR4, ZSCAN2, IL9R, CFAP74, SCGB1D2, PDZD7, RDH8, ERN1, GOLGA6A, HYAL4, FILIP1L, GML, CATSPERZ, BTG4,
TNPO3, URB1, NCR2, RPL23A, UNC5C, PTPN21, LY6G6E, NPY2R, RHO, PCNX2, RPS18, SDHA, REEP2, CCZ1, NOD1, STK38, PLSCR2, ATP9A, KCNC3, RPLP0, TRIM46, MTAP, TTLL5, PTPRJ, IFNA7,
MAMLD1, CHRNE, NOS1, EPPIN, PRM1, RNF128, PPFIA2, RPS4X, HEMK2, HAP1, NDUFA9, ANKS1B, EXOC7, IL13, TBC1D29P, CEP41, PHKA2, GRM5, BPY2, SMG7, RPS24, AMELY, NDOR1, ZNF235, KAT2A,
ADAM30, RGSL1, PAX3, GNL3LP1, FBXO22, EXTL1, ADAM20, SPON2, CFAP70, F2RL3, LOC100130741, ACRV1, KLHL36, LPAL2, INPP5E, CROCC, RBMXL2, MKRN7P, PACC1, CPE, AP4M1, RPL27, HEYL, EEF1A1, GPR45,
MS4A5, AKAP17A, TRIM62, LOC400084, HSD17B3, TIMP1, SCNN1G, LINC00474, RRH, ZBTB1, ANKMY1, DIAPH2-AS1, GSTCD, TMLHE, ICA1, PHF3, SNAPC4, ASMTL-AS1, GOSR2, TRPC7, EFR3B, TMEM8B, L3MBTL1, PRDM16, RPS3A,
TRPV5, SULT4A1, ERCC5, EYA3, HUNK, TIMM8A, SMUG1, SLC6A5, IFNA6, ADAMTS6, CRTC1, RANBP17, OR2S2, RUNX2, NRG2, TRIM48, KIR3DX1, RBMS2, FKBP4, DLGAP4, SPOCK3, ZBED4, TBC1D2B, ACADVL, MMP1

Down-regulated or lower (300):
TUFM, CINP, POLRMT, NKX2-5, ANXA4, ETV2, ZZEF1, SLC19A1, FLJ20712, ROS1, TUBB, NUDT7, THAP11, CYB561D2, KCTD5, MFAP3, TOP3B, CRHR1, TRMT9B, RBL1, ZNF234, ACADS, ARIH2, CFAP410, HSP90AA1,
GALR2, IKBKG, RNASEH2A, THRA, ANXA2, GET3, RITA1, GSC2, NSL1, PRKN, PIAS2, MBNL3, DGKE, TMEM106C, KRT33A, NUP133, INPP5K, SSTR1, SENP3, ZFPL1, CHMP2B, ZNF174, ADRA1B, TMEM214, LIMK1,
SLC6A6, CYRIB, SIGLEC8, ZER1, ELL, OCEL1, EFNA2, KIAA0087, PPIB, DUS2, TP53I11, RPS2P45, CAPN11, OSGIN2, LOC220077, PITPNM3, DUT, ADRA1D, DOK3, MTMR12, CEMP1, PDLIM7, NOCT, DDX28, PDPR,
FSCN2, CASP5, AIF1, PSMB6, CCDC71, FAM76A, RGR, KRT35, APEX2, GPR31, BLOC1S1, OGFR, ZNF839, CLTB, CD300C, TBX4, NCAPH2, MLN, POU3F3, GJA5, PSMC3IP, ABCB8, SHH, RPN1, TMED1,
TOP3A, NEU2, DCAF17, CENPS, DAG1, PEX13, DOCK5, RAPSN, EPN1, ZNF205-AS1, TIMELESS, LOC100127886, TSKS, ATAD5, BFSP2, SOCS3, TRMT44, RFXAP, GCM1, DNAJB12, AP4E1, NTN3, POP7, AFF3, RBFA,
APOL2, ASIC3, DTNB, PLK4, TEDC2, ST3GAL2, OR2F2, TSPO2, C1orf159, INSL6, DGKQ, PLEKHH3, B4GALT1, CSNK1A1, MLLT1, CHAF1A, H2BC13, RCE1, C10orf95, CENPB, NCLN, IGHA1, GJB5, PCYT1B, VAC14,
CEP135, LMTK2, APP, POU3F4, TRMT2A, MFAP1, ADNP2, FGF6, RPLP2, GJA3, PKMYT1, GIN1, NAGLU, ADRB1, NINJ1, MTMR3, POLDIP2, SQSTM1, TOMM22, PEX3, ERH, PSME1, MNX1, THAP9, TRPM3,
HDGF, JTB, TUBGCP5, DMPK, RPS6KB2, GRID2, USP33, KRT36, SLC2A4, ZMAT5, CARD14, WDR76, ARRB1, MRPL49, VEGFB, SLC9D1, RSU1, GEMIN2, BLVRA, CREB3, ORC5, SIGLEC7, MAFK, EPO, GIPR,
ANKRD40, SNRPB, CLCNKB, SKP1, MPL, OAZ1, ZNF407, CLPTM1, FKRP, FZD8, PCBD1, NFKB2, GDF15, KDSR, RANBP1, FKBP8, RHBDD3, NEUROG3, HIPK3, CDH22, TCP1, TBX6, TMX1, C1orf35, CHIA,
CTSD, TADA2A, NOS2, BCL7C, NOL12, EXOSC9, TEFM, FANCA, CCT5, E2F4, SIVA1, LRRC3, PARD6A, RAD23A, S1PR2, SLC5A12, CEBPB, H1-5, RTCB, UBE2B, SEMA3F, CD68, TMEM115, MCRS1, NRDE2,
TLR8, MAPK4, NF2, FAM86C1P, DAPK2, DNASE2, PNPLA2, FOXD3, GPR137, PCYT1A, YIPF2, PADI4, TEF, RPS7, RMND5B, LHX1, PGM5, CLN5, STRN, WDR62, PPP5C, ICMT, PTMS, CENPO, LRRC75B,
ATP2B3, PFN1, RTN4, TNXB, FCGR1A, RRP9, SLC16A3, TAFAZZIN, MOS, SHANK2, SCRT1, CALM2, HFE, RNF126P1, METTL25B, KDELR2, MIA2, CLTC, ARRB2, SLC12A4, LOC100287483, ZNF24, FOXB1, NOP56, ZSCAN32

Gene list: GPR65 knockdown 96h HEPG2
